Set: 6hr acetamidofluorene
Species: Rattus norvegicus
Database: Enrichr library TG GATES 2020
Set type: genes differentially expressed in rat or human cells and tissues after a compound
Resource: https://toxico.nibiohn.go.jp/english/

Genes (1594):
Limk2, Acbd4, Dhrs7, Umps, Shroom3, Actn1, Ercc8, Gpatch8, Pja2, Dhx35, Prpf38b, Aimp1, Ppm1b, Clcn5, Polr1d, Sac3d1, Dixdc1, Tssc4, Fbxo15, Txnl4b, Tomm70, Dusp6, Chdh, Ca3, Nif3l1,
Pofut2, Epc1, Fdft1, Cdip1, Eif1ad, Ankrd33b, Ctps1, Tfpt, Otud4, Utp18, Sult1c2a, Slc29a1, Lsg1, Slc1a2, Proser1, Arap1, Bop1, Naa12, Mtfp1, Myo1d, Pes1, Thap7, Dnajc30, Zc3h8, Sdc4,
Tpp1, Sirpa, Zcchc8, C1h16orf54, Tcerg1, Fasn, Trim36, Nfib, Luc7l1, Shld2, Jagn1, Rcbtb2, Dbt, Zcrb1, Tgfbr2, Cd53, Rab11fip5, Nr3c1, Zfp622, Scrn2, Ptpn3, Thg1l, Tfap4, Rcbtb1, Slc16a7,
Rbms1, Ttpal, Psd3, Tent5c, Ankrd46, Zmym6, Rhbdd1, Nfe2, Selenos, Pnrc1, Mettl13, Acvr1c, Fam174c, Fam168a, Dnajc7, C2cd5, Smc6, Bhlhe40, Nfkbib, Ppp1r15a, Zfas1, Eva1a, Ephb4, Cux1, Iftap,
Tcf7l1, Gmps, Ccdc86, Gtpbp3, Mcrip2, Irgm2, Zfp212, Daam1, Eif2b1, Nat10, Dao, Apex1, Pdgfrb, Zfp84, Vps37a, Kank1, Fam32a, Utp15, Odc1, Ube2g2, Patl1, Ccng1, Pdcd4, Zfp800, Edem1,
Fzr1, Ezh2, Prpf38a, Safb2, Ppp2r2a, Dpy19l3, Pitpnc1, Gar1, Rrp12, Ddx27, Ubac1, Flii, Rnps1, Phldb2, Zcchc3, Kif21a, Ano6, Bco1, Igtp, Osgin2, Ssbp3, Cbfb, Fam220a, Snapc4, Urb1,
Prkcb, Fgr, Srrm1, Dapk2, Synm, Slu7, Hmgxb3, Cdc37l1, Psmd12, Plaa, Ldaf1, Chlsn, Crcp, Atg16l1, LOC100911534, Sf3a1, Fgl1, Ell2, Ddx18, Bmp2k, Pvr, Cmip, Psmd14, Tcta, Gemin6,
Pdia4, Mss51, Fcgr1a, Zfp652, Trmt61a, Ccdc186, Nip7, Dlg3, Krr1, Bmf, Calcrl, Snapc3, Arhgef19, Tmem185b, Spsb1, Nadk2, Dipk2a, Iars1, Rdx, Riok1, Naprt, Nufip1, Mtpap, Lmbr1, Abhd13,
S1pr1, Wdr70, Sorl1, Adh1c, Homez, Fbxo30, Spon2, Sox6, Sulf2, Pcsk9, Ift122, Gyg1, Nxt2, Cep152, Rrp1, Peli2, Tpcn2, Cdadc1, Cry1, Fat4, C1rl, Dph5, LOC100911553, Zkscan5, Arl4a,
Lix1l, Tfrc, Trip4, Bcl6b, Ggta1, Thoc5, Ndst1, LOC102546432, Tor3a, Serpinb9, Ptprf, Fem1a, Nnmt, Nfia, Fnip2, Rrs1-ps9, Gpam, Adh7, Man1c1, Hmgxb4, Plin5, Mrps34, Slc43a2, Eny2, Smim20,
Meox2, Pik3ap1, Cpsf7, Aldh1a7, Rgl1, Tcirg1, Akr1b7, Dhtkd1, Klhl25, Smap2, Med7, Nol10, Xbp1, Pld1, Uck1, Uba2, Slc25a13, Gorab, Fyn, Eif1a, Utp3, Csrp2, Lmo4, Ess2, Igf2r,
Cebpz, Uap1l1, Mettl14, Atrx, Klf10, Krt10, Nrep, Cpne3, Nudt4, Plpp3, Cfhr4, Kank2, Dhx38, Mdm2, Mecom, Galm, Mcpt1, Csgalnact1, Tmed5, Miga2, Tgfa, Klf11, Dcaf13, Esrrg, Kin,
Tslig2, Mertk, Hexd, Arhgap42, Sorbs2, Tceal1, Zfp280d, Prkag2, Zzz3, Ube2j2, Mcts2, Ctdsp1, Rtn4rl2, Cdc50b, Asph, St8sia3, Fabp5, Tnk2, Rbbp6, Nedd4l, Atp11a, Mpeg1, Fitm2, Scaf1, Cemip,
Bloc1s4, Mtx3, Nolc1, Tatdn2, Eaf1, Pik3c2g, Sf3b3, Aldoa, Usp6nl, Pip4k2a, Cipc, Zmat1, Nat8f4, Asl, Ak6, Emcn, BCL2A1A, Armc1, Lbp, Ehhadh, Rabgap1l, Zftraf1, DENN2B, Ednrb, Heatr3, Cdc34,
Glyatl2, Myo10, Bnip3, Oard1, Surf6, Rnmt, Fmo3, Gtf2f1, Anxa3, Prmt2ip, Tbc1d15, Aebp2, Rasgrp2, Rnf144a, LOC102550246, Lime1, Rpp38, Aco2, Timm17a, Ghrl, Aqp9, Cyp1a2, Tmem50b, Ptpn13, Brf2,
Lrp5, Slc4a1ap, Ddah1, Gadl1, Ccdc120, Ubl4a, Pced1b, Ccdc85c, Tns3, Polr1g, Zfp639, Gucy1b1, Dhx30, Ubash3b, Rad23a, Lin37, Khdrbs3, Trmt1, Ddx39a, Heatr6, Gstm4, S100a9, Fgfr3, LOC102547700, Zcchc24,
Tenm2, Mllt3, Tubb6, Btg2, Ctsl, Utp25, Rrp15, Amigo1, C7h19orf25, Sfxn5, Eif2b3, Add3, Zbtb24, Adora2a, Pla2g12a, Tbc1d14, Got1, Ttbk2, Mrto4, Mrpl12, Cyth1, Ppp2r3a, Flrt2, Cpsf2, St3gal1,
Tomm20, Ptprk, L3mbtl2, AK3L2-PS, Prmt7, Sugp2, Rrs1, Fam98a, Ppm1h, Yeats4, Mylk, Pde12, Islr, Zfp770, Ptpn6, Enpp3, Bcl9l, Gulo, Adam1a, C2h4orf46, Shf, Igll2, Mrs2, Swsap1, Uspl1,
Greb1l, Ap1s2, Plekhf1, Lepr, Gadd45a, Tmem222, Jun, Sema3c, Cdh2, Epb41l5, Znhit3, Tmem11, Gtf3c4, Tom1l2, Prmt3, Tpst2, Arhgap6, Osbpl11, Tsc22d1, Nifk, Alad, C1h11orf24, Mtmr3, Zfp629, Ddx17,
Slc46a3, Phb2, Micu3, Mindy3, Mettl15, Zdhhc13, Zfp445, Fgfr2, Afg2a, Chd7, Mpdz, Nsun4, Dgkz, Pdp2, Trmt10c, Adcy4, Mrpl19, Bkgd, Smn1, Tomm5, Neurl4, C13h1orf115, Gas5, Cc2d2a, Trim5,
Wdr74, Hmgcs1, Caprin2, Tecpr2, Btaf1, Arid1b, Prkaa1, Vps33a, Tmem80, Hmmr, Dipk1c, Chd2, Zfp317, Tsr1, Ube2f, Dnaaf9, Tgfbrap1, Jmjd1c, Tdg, Tbc1d31, Dis3l2, Rnf215, Exosc1, Hccs, Hexim1,
Rfxap, Birc2, Rhob, Gmppb, Fyb1, Slc13a4, Mpi, Sdc1, Tab1, E2f5, Tmem176a, Epc2, Nmrk1, Zcchc17, Xpo4, Cdkl5, Thada, Nfam1, Ppp2r3b, Slco2b1, Col4a5, Iws1, Slc7a11, Ciz1, Agap1,
Naa40, Smim26, Spsb3, Qrsl1, Cant1, Slc7a7, Zdhhc23, Tef, Erlin1, Nnt, Cobl, Foxh1, Rabggtb, Grhl1, Znrf2, Fam117b, Msh3, Arih2, Klkb1, Slc22a5, Wfdc3, Gin1, Slc19a2, Slc25a44, Ttc3,
Il33, Fsd1l, Exog, Slc3a2, Slc35d2, Usp19, Pfkp, Noc4l, Slc12a7, Wdr12, Noc3l, Hao2, Hivep1, Bfar, Slc20a1, Mios, Rab38, Jcad, Adamts7, Eif1-ps3, C1S1, Ehbp1, Mmut, Pmm1, Bbs9,
Dnajc12, Ppcs, Snrpa1, Hectd2, Vps13b, Polr2m, Ccar1, Abhd10, Eci1, Supv3l1, Atxn7l1, Prdm2, Vma22, Lmcd1, Gpatch2, Nlk, Ift25, Nox4, Sppl2b, Slc25a32, Lrp3, Slco1b2, Ppp2r2d, Foxred1, LOC100361067,
Me1, Pabpc1l2a, Arhgap27, Ufd1, Ctps2, Mtss1, Baiap2l1, Sez6, Ppp1r27, Lrpprc, Taf4b, Acad10, Timcc, Tceal9, Phf21a, Hnrnpdl, Lcp1, Mrps31, Pop7, Nop56, Scaf8, Stx2, Nop58, Zfp672, Vgll4,
Epm2aip1, Impact, Ccl24, Dkc1, Dusp19, Sgpl1, Gtf3c3, Bysl, Mrpl35, Nars1, Dcaf10, Slc25a45, Acot4, Nopchap1, Lims1, Acox3, Efhd1, Pip4k2b, Rcc1l, Mapk9, Fam193b, Slc10a2, Azin1, Ifrd1, Ghitm,
Sema4a, Carhsp1, Gsap, Ermp1, Arhgap15, Tmem51, Pisd, Gnpat, Fam149a, Pno1, Grem2, Wasl, Cyp4a1, Mrpl47, Zfand2a, Lrrc47, Ablim3, Hykk, Polr1b, Rpa2, Nob1, Eif5b, Prpf3, Nfrkb, Slc8a1, U2af1,
Ddx28, Pfkm, Cstpp1, Hnrnpd, Polr1e, Itga7, Pdzrn3, Xpnpep2, Timm10, Gask1b, Tm9sf4, Zfp354a, Srgap2, Pank3, Rtn4rl1, Fmo2, Epb41l1, Parl, Mcm10, Leng1, Mafk, Abcg8, Clec4a2, Gtf2i, Epg5,
Serpina7, Nr1d2, Nr3c2, Nop2, Ddx39b, Gemin4, Rsbn1, Tmem150a, Mia3, Ppp2r2b, Wrap53, Ing3, Tspyl1, Eepd1, Shank2, Il6r, Faap20, ZMIZ1OS1, Nploc4, Klf6, Aurka, Gck, Tafa2, Cyp4v3, Chka,
Afg2b, Phc2, Zfp157, Jund, Pals2, Tgm2, Slco1a4, Adam9, ALDR5, Zfp955a, Cpa3, Emc6, Plxnb2, Coq8a, Zc3h11a, Sec63, Lamc2, Ppp2ca, Adgrl4, Zfp703, Ier3, Gpkow, Tmem183a, Pitpnb, Eef1akmt2,
Zfp142, Son, Trmt6, Inhba, Taf2, Plekha8, Cfap20, Utp20, Snx11, Pdcd2l, Ppan, TRIM34B, Jmjd6, Igf2bp3, Ftsj3, Brix1, Large1, Mrm3, Nop16, Dcun1d2, Etv6, Jchain, Pex11a, Nop9, Fdx2,
Prpf4b, Tp53rkb, Ccn2, Spink1, Trio, Fat2, Exosc10, Srsf5, Nudt15, Gne, C20h6orf136, Card19, Tmco4, Sack1h, MFAP1B, Leo1, Cct8, Supt20h, Dedd2, Cyp1a1, Senp7, Plau, Smg5, Higd1a, Camk2d,
Nfe2l1, Shank3, Ldlrad4, Tubb2a, Dyrk2, Cgnl1, Stn1, Vamp4, Cdkal1, Prr5, Appl1, LOC102552369, Hacl2, Art3, Crebzf, Zmym1, Uqcc4, Slc25a23, Plxna2, Srsf6, Fmo1, Riox1, Zbtb18, Isoc1, Tm9sf3,
Mon1b, Tinf2, Myo5a, Crem, Lamtor3, Tnfaip1, Plekhb1, Naa20, Bdh2, Bmal1, Polr1f, Nat8, A2ml1, Zfp870, C11h21orf91, Hdac6, Nrp2, Mus81, Srsf4, Arglu1, Nedd9, Angptl2, RGD1564480, Gab1, Ccnd2,
Zhx2, Ube2n, Slfn5, Ube2v2, Cxxc5, Inpp4a, Msmo1, Etfrf1, Gmnn, Bud23, Rrp1b, Cpt2, Yars1, Cdkn2aip, Ptpro, Nr0b2, Pus1, Akap17a, Zfpm1, Pinx1, Cdkn1a, Ephb3, Sprtn, Cdk2ap2, Ptprj,
Mbd1, Rps6ka5, Smoc1, Tbrg4, Ppil3, Hsf2, Cxhxorf38, Armc9, Znrd2, Whr1, Crybg2, Tmem144, Mrpl38, Rasd1, Hsd3b7, Cgn, Anks1a, Ranbp6, Hdgfl3, Pard3, Pfdn4, Cstf1, Ak4, Atp2c1, Ptger3,
Prelid3b, Sec22b, Fkbpl, Fbxl12, Cxcl11, Zyg11b, Clec4a1, Nol12, Zrsr2-ps1, Iffo1, Khnyn, Arhgap24, Tubb4b, Lenep, Slc17a1, Abca1, Apbb1ip, Pggt1b, Itga6, Dbr1, GM50478, Wdr53, Polr3a, Zfp593, Ppil4,
Hars2, Slc35f6, Pgam5, Ddx21, LOC100910558, Rraga, Zbtb35, Sgk1, Nol9, LOC100909491, Rrp7a, Tmem86a, Sdad1, Sh2b1, Atrn, Rpl7l1, Focad, LOC100910427, Hgh1, Cpt1b, Akap8, LOC100913005, Rab40b, Irx1, Srsf11,
Taf1d, Serinc5, A26C2, Rad17, Timm22, Sfmbt2, Lrp1, Cpd, Rabgef1, Lin7a, Psmg2, Ggcx, Gucy1b2, Elovl6, Stab1, Ptprs, Smyd3, Scaper, Tfdp2, EIF3J1, S1pr2, Kmo, Lyar, Kdm8, Coq10a,
Ctdsp2, Mettl16, Fem1c, Hnf1a, Paxbp1, Slc16a6, Nprl2, Sh3rf1, Gnat1, Magt1, Cryz, Ift81, Gpcpd1, Arhgef3, Nln, Snrpa, Adra1b, Gtf2h1, Edrf1, Ecpas, Zfp869, Fbxo5, Elp6, Dot1l, CCL27A,
Fbxl4, Kif22, Zc3h12a, Naa15, Ppif, Zfp764l1, Ramac, Zfp612, Ubr4, Rbm25, Lama3, Adgra3, Timm8b, Trmt10a, Hspb8, Atp6v1b2, Ano7, Siae, Mblac1, Nhsl2, Bag5, Aacs, Mybbp1a, Rassf4, Csgalnact2,
Tbc1d2, Crip1, Fip1l1, Mcf2l, Opn3, Il15, Rbm48, Lasp1, Ptpn1, Lrrfip1, Ptdss2, Pbx1, Ctu2, Paqr9, Rnf170, Itfg2, Tars3, Fkbp5, Orc2, Opa3, Srxn1, Pak1ip1, Zfp777, Mlst8, Alkbh2,
Rhof, Adrm1, Bcas3, Slc9a6, Dnajc21, Ankrd17, Lsm11, Ptrh2, Ppfibp2, Trappc5, Cd4, U2surp, Mcm7, Chic2, Tex10, Tmbim7, Tra2a, Acacb, Nqo2, C2cd2, Slc23a2, Fastkd2, Ppp1r9b, Tnfrsf1a, Preb,
Zfhx3, Prkra, Ciapin1, Wdr46, Cinp, Utp6, Lclat1, Rpp14, Wdr3, Atp13a5, Serpinb6b, Plaat1, Naa10, Heatr1, Stra6l, Tep1, Ccnk, Rpp40, Bet1l, Dock9, Evi5, Riok3, Ubiad1, Pxylp1, Wdr75,
Tyw3, Stx18, Aen, Lrp11, Gga2, Gmfb, Foxa1, Bmp5, Prune2, Plekhm2, Tfb2m, Tor1b, Rab5if, Ifi27l2a, Psmd3, Xrcc6, Nfkbiz, Trit1, Prcd, Them4, Fem1b, Stim1, Snap29, Slc25a15, Abca2,
Pdrg1, Alg12, Pcnx1, Rell1, Ly75, Olr59, Rnls, Pcsk6, Setd4, Polr1c, Dnajc14, Arhgef11, Copg2, Timm9, Hspa13, Ube2h, Gcdh, Ercc6l2, Myo1e, Trim2, Anapc16, Cby1, Zswim7, Zfp704, Creg1,
C7h8orf33, Whamm, Ccdc125, Nr1i2, Utrn, P2rx7, Hsf1, Itpa, Hnrnpa1, Klf12, Cadm1, Rbm17, Eif2b5, Clic4, Mturn, Ccnt2, Slc25a29, Mak16, LOC102557498, Kng2, Rbsn, Adamts12, Wrap73, Dst, Sult2a2, Leprot,
Bdh1, Ifi35, Rangrf, Lzic, Mrps2, Snx25, Tap1, Sptbn1, Acvr1, Gtpbp4, Tgif1, GM28035, Gmcl1, Pkp4, Spryd7, Gpr137b, Rars1, Pa2g4, Adh4, LOC120102855, Ldb2, Usp32, Srbd1, Tmem150c, AMD2,
Gpn2, Acot12, Rif1, Gbp2, Lima1, GM7935, Gpatch4, Tma16, Rpf2, Apob, Kti12, Nmd3, Nudt18, Mthfsd, Chpf2, Cog3, Mif4gd, Slc22a8, Zc3h13, Hes6, Prpf4, Clk1, Iqcc, Nol8, Rbm8a,
Psmd9, Ltv1, Noc2l, Per2, Nt5c3b, Nle1, Glyctk, Abca8a, Fsaf1, Zfp467, Ift140, Pla2g15, Tjp2, Tcf7l2, Il1rap, Gprc5c, Il10rb, Ocrl, Trappc10, Xpo7, Smarca2, C2h1orf162, Scnm1, Zbtb34, Mat2a,
Tgfbr1, Lto1, Hpgds, Fam216a, Oaf, Plxnd1, Tmem68, Epb41, Slc30a7, Slc16a12, Hltf, Ddc, Tnfrsf12a, Vars2, Ifgga2l1, Trub1, Nr2c2ap, Aimp2, Idh3a, Slc35a3, Otud6b, Marcks, Prmt5, Hdhd3, Nr2c1,
Fgd2, Utp14a, Capn10, Riok2, Cks1b, Itgb5, Kctd20, Eef1e1, LOC100911033, Zfp292, Pygl, Tyk2, Pla2g4a, Sox4, Tsen2, Dhrs3, Gnl2, Stk24, Slc2a5, Sidt1, Mdfic, Fam204a, Gpc4, Ncald, Cxcl12,
Kat14, Npat, Atad3a, Arfip2, Por, Ptprc, St6gal1, Acot2, Ppp1r3b, Mrpl49, Ccng2, Nudt3, Lgsn, Rbm28, Eef2k, Frk, Ttll7, Tut1, Dram2, P2ry2, Sys1, Snrpf, LOC102548586, Scyl3, C1qbp, Pdcl1-ps1,
Ints2, LOC100912041, Psmc5, Slc38a9, Ttc1, Dhx36, Zkscan1, Prpf39, Rassf1, Rnf4, Aplp2, Imp3, Helq, Reps2, Stxbp6, Nsmce3, Dnajc2, Kiaa0232, C5h1orf210, Hck, Itgal, Fn3k, Eif2b4, Gtf3a, Erc1,
Mdn1, Hectd1, Ccdc137, Sdr39u1, Tsku, Cnksr3, Ddx49, Qsox2, LOC100911806, Smtnl2, Eola1, Rdh10, Nsun5, Angptl4, Nup42, Ier2, Vps41, Fndc3a, Hlcs, Ap4b1, Timm8a1, Deptor, LOC102546784, Polr3e, Trmt2a,
Urgcp, Card10, Edc3, Fundc2, Slco2a1, Map2k6, LOC102549726, Esf1, Clk4, Clk3, Hhex, Stk4, Ptgs1, Ndufa5, Slc38a3, Trak2, Abt1, Gnl3, Fer1l5, Utp4, Slc9a9, Btg3, Srsf2, Gart, Dcaf8,
Eppk1, Parp14, Ddx20, Acadsb, Hsd17b2, Chchd7, Rapgef4, Ino80, Zfp691, Arsa, Fnbp4, Syne2, Borcs8, Arhgap18, Spryd4, Atrnl1, Polr1a, Zfp655, Veph1, Nol11, Rfc1, Slc19a1, Cwc22, Ttc8, Kansl3, Adcy6,
Fbrsl1, Rb1, Chchd5, Pspc1, Gid4, Iqub, Ddb2, Cyp4a3, Mboat1, Tsc22d2, Rnf141, Dock10, Glrx, Aldh6a1, Ndufaf4, Ccdc97, Zbtb4, Ncdn, Thrb, Dffa, G3bp1, Zswim8, Blcap, Qtrt1, Slc49a4,
Maob, Akr1c3, Tyw1, Alkbh1, Sel1l, Tppp, Zfyve21, Eprs1, Orc4, Usp36, Plin2, Hjv, Kras, Ntmt1, Sash3, Gpr155, Tnrc6a, Zcchc10, Szt2, Rnf126, Zdhhc7, Manba, Dop1a, Pafah1b3, Arhgap26,
Pcgf6, Map3k20, Rbpms, Hycc2, Flad1, Coa7, Epha3, Dars2, Wdr43, Rhoj, Mphosph6, Afp, Gstm3, Eif3d, R3hdm2, Dbp, Ceacam1, Spring1, Pus3, LOC102554026, Lactb2, Lyst, Ctdp1, Rbm34, Adpgk,
Adgrl2, Ldlr, Paxip1, Mphosph10, Cherp, MFSD14A, Kdm5a, Vps9d1, 2610008E11Rikl, Dimt1, Enox2, Shcbp1, Myo18a, Eif1b, Sema6a, Eps15l1, Eif2s1, RT1-CE16, Tbl3, Pak1, Abhd5, Nop14, Grwd1, Cnot9, Cstf2t,
Atp8a1, Nxt1, Cd37, Fosl2, Pex16, Onecut2, Rnf103, Cldn25, C1h19orf48, Eloa, Slc22a30, Syncrip, Crat, Magohb, Gas6, Cnot6l, Gpr107, Hsph1, Tmem161b, H6pd, Rrp9, Asf1a, Srfbp1, Nudt13, Rab30,
Ythdc1, Creb3, Cav2, Rem2, Hspa1a, Klf13, Upf3b, Man1a2, Dpyd, Ythdf2, Stac3, Kif16b, Elapor1, Fabp4
